# Hb9-Gfp Mmn Pbx1 Inclusion GSE70883 1

Organism: Mus musculus
Source: Enrichr library RNAseq Automatic GEO Signatures Mouse
Set type: genes differentially expressed between conditions of a GEO RNA-seq study

Up-regulated or higher (250):
Srrm2, Zyx, Kdm6b, Ksr1, Kif21b, Irs1, Mical3, Fgfrl1, Rptor, Vav2, Cbl, Lrrc58, Lars2, Pabpc1, Zbtb7a, Cdc42ep1, Hdac4, Dot1l, Ccnk, Nup210, Zfp704, Sf3a2, Cdc42bpb, Prrc2a, Lrfn3,
Klf3, Rapgef1, Chka, Zfp362, Amotl1, Prmt2ip, Gna12, Ubn2, Asap2, Smarcb1, Rpl31-ps16, Scaf4, Zc3hav1l, Actn1, Clic4, Sos1, Sh2b3, Zfpm1, Hivep2, Zfp609, Gtf3c1, Zc3h7b, Prex1, Fn1, Foxk1,
Spen, Mark4, Rpl35a-ps2, Npcd, Wbp11, Rnf40, Map7d1, Ccdc6, Trak1, Dlg5, Gm3883, Rgs3, Midn, Phox2b, Gm10243, Tmem131, Rreb1, Arid1a, Rara, E2f8, Bcor, Sympk, Ino80d, 9330151L19Rik, Esyt1,
0610030E20Rik, Xpo6, Fscn1, Hipk1, Prrc2b, Tcof1, Dpp9, Phrf1, Fbrsl1, Gm11953, Kif1c, Stk35, Parp1, Rbm15, Phlda1, Raph1, Polr2a, Baz2a, Gm13493, Nedd4l, Sec16a, Setd1b, Zbtb20, Cpeb2, Arhgef17,
Lcor, Arid3a, Sf3a1, Nr2f2, Uggt1, Akna, Gna11, Rpl35a-ps6, Rbm33, Tead1, Efs, Brd3, Pcif1, Shroom3, Ylpm1, Gm4575, Kirrel1, Dst, Ets2, Cux1, Nav2, Timp3, Sh3pxd2a, Pou2f1, Synpo,
Mta1, Osbp, Ptprs, Cpsf6, Purb, Srgap2, Afap1, Glis2, Bach2, Gdpd5, Ep400, Igf2bp1, Bmpr2, Kmt5a, Hectd4, Srrm1, Eif4ebp2, Ppp1r15b, Fbxl18, Ap2a1, Ago2, Plekhg2, Rere, Klf7, Itga9,
Limk1, Prrc2c, Maml1, Gm16425, Rnf38, Wnk1, Farp1, Atxn2, Cic, Pigm, Igfbp5, Scarb1, Pelp1, Sdk2, Vps18, Stk40, Rhobtb1, Srcap, Zmiz1, Rpl35a-ps4, Snx18, Scaf1, Palm, Ppp2r2a, Helz,
Brd1, Tspan18, Pdcd6ip, Dgkh, Sf1, Kmt2a, Kdm3b, Incenp, Gtf2i, Cblb, Clmn, Phf12, Ssh1, Arid1b, Zmiz2, Pcdhgc3, Tet3, Cad, Cnot3, Srebf2, Zfhx3, Tmem245, Ubap2, Gm15387, Gsk3b,
Trio, Atxn2l, Huwe1, Eif3f, Rnf44, Cit, Fryl, Smarca4, Anks1, Wdfy3, Src, Hk1, Tle3, Hipk2, Brd4, Lrp1, Ppp1r10, Lratd2, Pitpnc1, Adamtsl1, Dvl3, Khsrp, Crispld2, Larp1, Gm14391,
Msi2, Sh3pxd2b, Rexo1, Slc4a4, Pum1, Ccdc86, Zfhx4, Rpl35a-ps3, Pak4, Plk1, Ptprg, Kmt2d, Gm10600, Tnrc6b, Smtn, Acvr2b, Bahcc1, Sp2, Zbed3, Dvl2, Sec24b, Ncor2, Rab11fip3, Extl3, Ubr4

Down-regulated or lower (250):
Gfra3, Gm6069, Gm6767, Gm9162, Ndufv2, Gm9081, Cox6c, Rtraf-ps, Gm17060, RP23-238J3.1, Slirp, Gm8182, Coch, Gm12136, Park7, Rrp15, Gm13456, Gm10247, Rps10-ps1, Gm5921, Gm6669, Uqcrh, Rpl36a, Gm12933, Gm10689,
Qprt, Rpl19-ps4, Churc1, Gm9294, Romo1, Rpl7a-ps12, Bdh2, Rraga, Gm4819, Nagk, Gm11996, Psmb4, Gm5710, Ergic2, Gm5732, Sumo1, Gm5269, Gm7456, Gm6023, Rpl27a, Gm7286, Ostm1, Gm6210, Atp6v0c, Gm13296,
Gm5430, Gm12728, Gm17799, Atp5pb, Gm15191, Gm12090, Gm18025, Gm13549, Paip2, Gm16269, Gm14148, Ankrd37, Gm8618, Dbi, Gm6062, Gm12017, Gm4761, Gm8606, Gm8145, Erp29, Gm10163, Gm5321, Gm5851, Gm3671, Srp14,
Gm6341, Rpl27a-ps4, Gm6548, Gm5822, Prdx4, Rps28, Gm11185, Sod1, Gm5523, Commd1, Gm4654, Gm4609, Gm13340, Gm9120, Gm12390, Gm44609, Lamtor5, Cox5b, Med21, Polr1c, Gm6981, Hmgb1-rs17, Gm13679, Gm8141, Aldh3a2,
Gm5187, Dynll1, Gm5652, Gm8864, Gm6266, Gm6139, Rpl26-ps4, Rps6-ps1, Rpl19-ps10, Gm4795, Cd320, Psmd5, Gm7129, Uchl5, Arl5c, Gm19840, Gm12816, Gm8824, Hdac1, Selenof, Gm8925, Gm8724, Gm9354, Cox7b, Gm14650,
Rpsa, Rpl17-ps1, Rpsa-ps4, Gm5883, Gm9436, Micos10, Rpl19-ps9, Dpp7, Ssr4, Gm9522, Rplp1, Gm5511, Atp6ap2, Gm5805, Gm8492, Rpl10a-ps4, Mlx, Gm7222, Rps27, Gm44768, Gm8355, Vps26a, Tmem258, Gm13437, Polr2k,
Rpl21-ps9, Gm9423, Gm5507, Gm9061, Renbp, Gm11979, Tipin, Cmpk1, Rps29, Gm15400, Uqcr11, Gm5306, Gm8425, Ubl5, Krcc1, Gm5869, Snrpg, Rps2-ps2, Lamtor4, Ggh, Aunip, Gm29228, Gnb4, Dpep2, Ift46,
Gm10313, Rpsa-ps11, Gm9211, Ppt1, Bcap31, Gm5270, Gm8337, Rmc1, Gm11263, Eef1a1-ps2, Gm6771, Gm12094, Gm6030, Zdhhc20, Gm17068, RP24-313C11.5, Lamtor1, Nup88, Usp50, Cox16, Guk1, Uap1l1, Tex30, Gm11826, Rpsa-ps9,
Katna1, Naa38, Gm4754, Elovl1, Gm11410, Gm12912, Gm6075, Gm4691, Clk4, Rps12-ps10, Tomm7, Mdh2, Tpt1, Gm10364, Gm6394, Psmb2, Rpl19-ps12, Gm5513, Chpt1, Gm7565, Idh3b, Gm7784, RP24-447D19.4, Krtcap2, Etfa,
RP24-83E15.4, Cfap36, RP23-419K14.11, Vmp1, Unc13d, Gm13498, Hmox2, Gm6065, Rnf34, Smpd2, Gm10481, Taf1d, Rps15a-ps8, Gm9083, Denr, Gm7507, Eno1b, Atp6v1g1, Gm9358, Gm21399, Gm8302, Gm11599, Gng5, Gm8100, Gm4335

Study: GSE70883
